Gene set: LJP005 HT29 24H-linsitinib-0.37
Species: Homo sapiens
Database: Enrichr library LINCS L1000 Chem Pert
Set type: genes differentially expressed after treatment with a drug or compound
Resource: https://clue.io/

Up-regulated or higher (132):
- SGK1 (serum/glucocorticoid regulated kinase 1)
- PRSS8 (serine protease 8)
- UCP2 (uncoupling protein 2)
- BTG1 (BTG anti-proliferation factor 1)
- DDX17 (DEAD-box helicase 17)
- SEMA5A (semaphorin 5A)
- PSMB8 (proteasome 20S subunit beta 8)
- OPN3 (opsin 3)
- RASSF2 (Ras association domain family member 2)
- ERBB2 (erb-b2 receptor tyrosine kinase 2)
- PDZK1IP1 (PDZK1 interacting protein 1)
- MXRA7 (matrix remodeling associated 7)
- DAB2 (DAB adaptor protein 2)
- RAB5B (RAB5B, member RAS oncogene family)
- ZC2HC1A (zinc finger C2HC-type containing 1A)
- PNRC1 (proline rich nuclear receptor coactivator 1)
- ST6GALNAC2 (ST6 N-acetylgalactosaminide alpha-2,6-sialyltransferase 2)
- HTATIP2 (HIV-1 Tat interactive protein 2)
- EDN1 (endothelin 1)
- PTGDS (prostaglandin D2 synthase)
- GSN (gelsolin)
- TIPARP (TCDD inducible poly(ADP-ribose) polymerase)
- KIF5C (kinesin family member 5C)
- CST1 (cystatin SN)
- EHD3 (EH domain containing 3)
- RARRES2 (retinoic acid receptor responder 2)
- ACSL5 (acyl-CoA synthetase long chain family member 5)
- SEL1L3 (SEL1L family member 3)
- CYBB (cytochrome b-245 beta chain)
- ARMCX1 (armadillo repeat containing X-linked 1)
- FOLR1 (folate receptor alpha)
- PRUNE2 (prune homolog 2 with BCH domain)
- FAM114A1 (family with sequence similarity 114 member A1)
- CAPG (capping actin protein, gelsolin like)
- GSTK1 (glutathione S-transferase kappa 1)
- CLIC5 (CLIC family member 5)
- FOXO4 (forkhead box O4)
- RGS5 (regulator of G protein signaling 5)
- LGALS3 (galectin 3)
- PROM1 (prominin 1)
- POLD4 (DNA polymerase delta 4, accessory subunit)
- CYP4B1 (cytochrome P450 family 4 subfamily B member 1)
- SEZ6L2 (seizure related 6 homolog like 2)
- MXI1 (MAX interactor 1, dimerization protein)
- TSPAN8 (tetraspanin 8)
- SLC26A2 (solute carrier family 26 member 2)
- ARL6IP5 (ARF like GTPase 6 interacting protein 5)
- TPP1 (tripeptidyl peptidase 1)
- OAS1 (2'-5'-oligoadenylate synthetase 1)
- DYNLT3 (dynein light chain Tctex-type 3)
- CTDSP2 (CTD small phosphatase 2)
- CEACAM5 (CEA cell adhesion molecule 5)
- MPDZ (multiple PDZ domain crumbs cell polarity complex component)
- ZEB2 (zinc finger E-box binding homeobox 2)
- ORAI3 (ORAI calcium release-activated calcium modulator 3)
- TNNC1 (troponin C1, slow skeletal and cardiac type)
- PAN2 (poly(A) specific ribonuclease subunit PAN2)
- AMIGO2 (adhesion molecule with Ig like domain 2)
- GOLGA8A (golgin A8 family member A)
- PLIN2 (perilipin 2)
- VDAC1 (voltage dependent anion channel 1)
- ANKRD10 (ankyrin repeat domain 10)
- CEACAM6 (CEA cell adhesion molecule 6)
- NDRG1 (N-myc downstream regulated 1)
- LRRC41 (leucine rich repeat containing 41)
- BNIP3L (BCL2 interacting protein 3 like)
- PROS1 (protein S)
- NUPR1 (nuclear protein 1, transcriptional regulator)
- ALDH3B1 (aldehyde dehydrogenase 3 family member B1)
- SLC25A24 (solute carrier family 25 member 24)
- ATP9A (ATPase phospholipid transporting 9A)
- YPEL5 (yippee like 5)
- TMC5 (transmembrane channel like 5)
- LXN (latexin)
- BMP4 (bone morphogenetic protein 4)
- PLSCR4 (phospholipid scramblase 4)
- IFI6 (interferon alpha inducible protein 6)
- SPINK1 (serine peptidase inhibitor Kazal type 1)
- PEG3 (paternally expressed 3)
- TARP (TCR gamma alternate reading frame protein)
- SLC2A10 (solute carrier family 2 member 10)
- RAP2A (RAP2A, member of RAS oncogene family)
- HSPA1A (heat shock protein family A (Hsp70) member 1A)
- GULP1 (GULP PTB domain containing engulfment adaptor 1)
- ZFPM2 (zinc finger protein, FOG family member 2)
- VAT1 (vesicle amine transport 1)
- BEX1 (brain expressed X-linked 1)
- BASP1 (brain abundant membrane attached signal protein 1)
- RPS6KA1 (ribosomal protein S6 kinase A1)
- HBP1 (HMG-box transcription factor 1)
- PHYH (phytanoyl-CoA 2-hydroxylase)
- MVP (major vault protein)
- ASAH1 (N-acylsphingosine amidohydrolase 1)
- WDR45 (WD repeat domain 45)
- AOX1 (aldehyde oxidase 1)
- CD55 (CD55 molecule (Cromer blood group))
- CRABP2 (cellular retinoic acid binding protein 2)
- TPM2 (tropomyosin 2)
- TNFSF10 (TNF superfamily member 10)
- ADAMTS1 (ADAM metallopeptidase with thrombospondin type 1 motif 1)
- PAPSS2 (3'-phosphoadenosine 5'-phosphosulfate synthase 2)
- DKK2 (dickkopf Wnt signaling pathway inhibitor 2)
- RAP1GAP (RAP1 GTPase activating protein)
- IRF9 (interferon regulatory factor 9)
- S100A11 (S100 calcium binding protein A11)
- DEPP1 (DEPP autophagy regulator 1)
- RARRES1 (retinoic acid receptor responder 1)
- CCNG2 (cyclin G2)
- RPS4Y1 (ribosomal protein S4 Y-linked 1)
- DST (dystonin)
- ERBB3 (erb-b2 receptor tyrosine kinase 3)
- COLEC12 (collectin subfamily member 12)
- UPK3B (uroplakin 3B)
- IFI44L (interferon induced protein 44 like)
- TFPI2 (tissue factor pathway inhibitor 2)
- SLC6A8 (solute carrier family 6 member 8)
- TRIM2 (tripartite motif containing 2)
- DDX60 (DExD/H-box helicase 60)
- IFI27 (interferon alpha inducible protein 27)
- NPTX2 (neuronal pentraxin 2)
- GALC (galactosylceramidase)
- SERPINB1 (serpin family B member 1)
- CAST (calpastatin)
- DPYSL2 (dihydropyrimidinase like 2)
- KRT20 (keratin 20)
- CAMK2N1 (calcium/calmodulin dependent protein kinase II inhibitor 1)
- TSC22D1 (TSC22 domain family member 1)
- DDX3Y (DEAD-box helicase 3 Y-linked)
- MEIS1 (Meis homeobox 1)
- TFEC (transcription factor EC)
- DIAPH2 (diaphanous related formin 2)
- IRS2 (insulin receptor substrate 2)

Down-regulated or lower (63):
SCD, POSTN, PRPS1, MPZL1, NOP56, GINS2, HPRT1, ANP32E, CD320, COL4A5, PRC1, PPIF, DNAJC9, CCNA2, PNO1, SRM, ELOVL5, PLK1, CDC25A, FGFR3, NME1, TCP1, MYCBP, CASP10, PPAT,
ITM2A, KIF20A, FAH, WDR12, CSE1L, RPP40, C1QBP, DPT, LTF, PAICS, CDC20, GAL, CDCA3, CDK1, PEX3, TPX2, SNRPG, ASF1A, COL1A2, NDUFAF4, AURKA, CKS2, CSTA, SNRPB, ITGA6,
DDX21, SCUBE2, ATF5, SCYL2, TWF1, PHGDH, MCM4, BIRC5, CHEK2, ABCC5, PGC, SDC2, PHLDA1
